# Obstructive sleep apnea C0520679 mouse GSE1873 sample 217

Organism: Mus musculus
Source: Enrichr library Disease Perturbations from GEO
Set type: genes differentially expressed in disease samples or models against controls
Resource: http://www.ncbi.nlm.nih.gov/geo/

Up-regulated or higher (275):
Pklr, Mid1ip1, Igsf5, Sqle, Eipr1, Spcs2, Copb1, Pstpip2, Nsdhl, Gpam, Ccl9, Pdia3, Cyb5b, Ccnd1, Angptl8, Ak3, Vmp1, Churc1, Cyp39a1, Anxa5, Prkar2a, Immp1l, Lap3, Gorasp2, Bet1,
Tkfc, LOC100045796, Gas2, Gstm3, Rnd2, Stap1, Sertad1, Ass1, Acy1, Dpy30, Lactb, Sdhaf4, Mcts1, Cbr1, Scd2, Gdf15, Cyp2b13, Rcan2, Shmt1, Dlat, Bmal1, Rtn4, Rgs16, Tmem41a, Gsta1,
Serp1, Tkt, Cbs, Acacb, F630007L15Rik, Gstm2, Ccn1, Cdk2ap2, Lss, Sec63, Hamp, Srsf5, Chchd1, Srp54a, Sult1e1, Thumpd1, Oaz1-ps, Fbp1, Nudt2, Methig1, Cacybp, Ier2, Acaca, Slc20a1, Tex52,
Apom, Enpep, Slc22a27, Tceal8, Pex7, Eola1, Pcyox1, Gsta2, Cma2, Tm6sf2, Aldh1b1, Usp15, Ntn4, Tinag, Gale, S1pr1, Acyp2, Niban2, Csnk2b, Dynlt3, Tmem97, Echs1, Gsdme, Snx2, Nt5e,
F11, AK010878, Rhod, Tubb2a, St3gal6, Hacd1, Prom1, Papss1, Sult1a1, H1f2, Rgs1, Fbxo2, Acat2, Ncoa3, Ppp3cb, Prkab1, Nags, Slc3a1, Khk, Dld, Emc2, Vegfc, Gldc, Uso1, Rnf13,
Pcna, Snrpb, Psmd5, Ly6d, Me1, Dpyd, Eno1, Rab18, Edem1, Cyp17a1, St6gal1, Thrsp, Sesn3, Pnp2, Srebf1, Ropn1l, Krt20, Rnf186, Nr1d1, Elovl6, Opa1, Hmgn5, Eno1b, Cyp51, Psme4,
Idi1, Lpcat3, Calm2, Inhbe, Zfp36, Tmem70, Apool, Gbe1, Gm8615, Uck1, Fads1, Fos, Fasn, Parp12, Rdh11, Cds2, Msmo1, Eepd1, Pgd, Ethe1, Fbxo8, Hao2, Grk5, Cyp2c70, Slc35b1,
Nanp, Echdc1, Abca3, Pdha1, Egr1, Nol3, Postn, Vsig4, Mcm6, Slc41a2, Gm2a, Cxcl1, Pold2, Slc38a3, Cutal, Tars1, Erg28, Raet1a, Sc5d, Tmem106b, Kctd9, Mlf2, Tmbim4, Tsc2, Lgals9,
Ccdc91, Ostc, Hamp2, Scd1, Mmd2, Mt2, Cyp2c68, Slpi, Ctnnb1, Hmbs, Gstm6, Camk1d, Gck, Atp5f1b, Clpx, Acly, Commd6, Fdps, Acss2, Mt1, Mvd, Tfpi2, Armc12, Hmgcs1, Uchl3,
Lactb2, Kyat3, Pmvk, Stard4, Ndfip2, Hspa4l, Sult2a2, Elovl1, Grb7, Dbp, Aqp8, Gstm4, Ormdl2, Manf, Spryd7, Ugp2, Shf, Sprr1a, Slc19a2, Fmo3, Ank, Sigmar1, Mcm5, Cyp2c29, Pomt1,
Slc22a29, Lsm8, Calml4, Rab5if, Fads2, Gpi1, Atp11c, Cyp2a5, Prps1, Fuca1, Rnf130, Psmd8, Derl2, Arcn1, Uox, Cyp26a1, Nqo2, Acsl5, Arl2bp, H2bc13, Hnf4a, Nit2, Pygl, Dhcr7, Gapdh

Down-regulated or lower (325):
Wfdc21, Ddhd2, Zfp612, Ccdc59, Irs2, D18ERTD232E, Saa3, Serpina3g, Cnppd1, Vnn1, Enc1, Gbp3, Furin, C8b, Pkdcc, Zcchc7, St3gal4, Gbp2b, Malat1, C8a, Adcy9, Cpt1a, 1200015M12Rik, Ell2, Cyp4a12a,
Slc22a5, Ubp1, Proser2, Rsl24d1, Slf2, Arid5b, Neat1, Foxa3, Cyp4f13, Slc2a1, Hycc2, Foxa1, Wnk1, Jund, Ubd, Pacsin2, Psmb10, Mup10, Gpc4, Alpl, Tcim, Ppp1r10, Onecut1, Ifit3, Scara3,
Tspo, Zmynd8, Trmt1l, Ddx6, Slc25a30, Plin4, Pltp, Ces2a, Slc44a3, Cytip, Tspan4, Nrep, Ppp2r1b, Ndufaf4, C9orf72, Tesk1, Slc38a2, Dpt, Hsd17b11, Stat1, Irgm1, Irf1, Irgm2, Abca8a, Plk3,
C1ra, Anxa11, Phlda1, Usp18, Noct, Igfbp1, Adap2, Parp3, C6, Gm2710, Aatf, Ctcf, Gadd45b, Acsl1, 2210419D22Rik, Csprs, Map3k5, Nxf1, Matr3, Dusp6, Sik1, Mndal, Socs2, Nmrk1, Igf1,
Cdkn1a, Angptl4, Smarca4, Ccdc120, Naga, Ces3b, Oxsr1, Zfp326, Brd2, Rps27rt, Mcrip2, Tns1, Spp2, Ccnf, Clk1, NAT6, Myc, Tbc1d24, Sdc4, Bach2, Zbtb16, Luc7l3, Akap9, Helz2, Nfil3,
Nfix, Cyp4a31, Hspb1, Pla2g12a, Cyp2c54, Galk1, Rab30, Tstd2, Ppm1m, Sf3b1, Dido1, C1rb, Ash1l, Klhl2, Ndufs7, Igtp, Gm10268, Cipc, H2-Aa, Cidea, Flvcr2, Eci2, Igfbp2, Tle1, Olig1,
Nat8, Il6ra, Alad, Txnip, Map1lc3a, Mmp15, Ptma, Upf1, Fpgs, Lsm14b, Tstd1, Saa1, 2310010J17Rik, Macrod1, Acsm1, Csrp3, G3bp1, Parp14, Ewsr1, Ppargc1a, Gm13363, Nos3, Fetub, Sgtb, Nrbp2,
Slc25a33, Uap1l1, Gbp2, Etfbkmt, Mvp, Trip11, Gbp6, Gpcpd1, Pla2g6, Nfe2l1, Maff, Lpin2, Iqgap2, Rasd1, Trrap, Nfkbiz, Fmo2, Sdcbp2, Msantd2, Picalm, Cpox, Tmem250, Tnfrsf1b, Oplah, 3930401B19Rik,
Lamb3, Sod1, Zeb2, Tgtp1, Map3k1, Por, Sfpq, Dnmbp, Tmcc3, Pakap, Abcc3, Slc25a51, Cyp2d9, Hnrnpu, Acaa1a, Clstn3, Igfals, Inca1, Hlf, Irf8, Xlr4c, Ifi205, Bach1, Adpgk, Btg1,
Nrp1, G0s2, Cfd, Pum1, Stub1, Lgals4, Pex11a, Eeig1, Mup5, Hectd1, Gde1, Nr1i2, Enpp4, Chd7, Pfn1, Emc8, Lpin1, Palmd, Mup7, Cebpb, Mat2a, Ifit1, Tm9sf1, Hspa1b, D9Ertd306e,
Pdk4, Adm, Inhbc, BC023105, Hint2, Xylb, Tor1b, Ets2, Lrg1, Rtp3, Prmt2ip, Chkb, Asgr2, Tsc22d3, Slc25a20, Sco2, Homer2, St3gal5, Eppk1, Ccnl1, Nat8f5, Mustn1, Islr, Nckap5l, Crim1,
Cxcl9, Gsk3b, Hsd3b2, Iigp1, Paqr7, Cd74, Ccdc107, Elovl3, Nfyc, Ptprd, Trim41, Cidec, Safb2, Desi2, Ar, Sult3a1, Ythdc1, Tsku, Osgin1, Crlf3, Top1, Igfbp3, Ago2, Atf5, Eif3c,
Fam13b, Cd274, Gbp7, Usp2, Creb3l3, Irf2, H2-DMa, Gpc1, Abhd6, Zfp36l1, Ptp4a1, H2-Eb1, Pard3b, Acot1, Trp53inp1, Keg1, Rapgef4, Wdtc1, Fcgrt, Dusp16, Cxcl10, Fbf1, Slc25a22, Ifi47, Psmb9

Study: GSE1873
